Organism: Mus musculus (genes given as human orthologs)
Source: ChEA3 benchmark signatures
Content: genes that go up after a single transcription factor is knocked out, knocked down or overexpressed (GEO study)

Genes (285):
ACP5, ADA, ADAMTS15, ADAMTS9, AFAP1L2, AGTR1, AJUBA, ALDH1A2, ALOX15, ANPEP, AP1M2, AP1S3, ARG1, ARSI, ATP10D, BAG3, BAMBI, BCL11B, BFSP2, BMP6, BMP7, BMPER, BNC1, BST2, C1QL1,
CALCA, CAPN6, CCKAR, CCNB1IP1, CD9, CDH1, CDKN2B, CDON, CELSR1, CHRNB1, CHST11, CILP, CITED1, CLDN6, CLDN9, CNTN6, COL18A1, COL9A2, CPZ, CREB3L1, CREB3L2, CRTAP, CSGALNACT1, CTH, CTSH,
CXCL12, CYP26A1, CYP2S1, DAXX, DDN, DENND2C, DEPDC7, DKK1, DNMT3B, DNMT3L, DOCK9, DPPA4, DRAM1, DSP, DUSP9, ELF3, ENO4, ENTPD3, EPCAM, EPS8L2, EVA1A, F2, F2RL1, F3, FAM117A,
FAM43A, FBLN2, FBXO15, FGF17, FGF18, FGF3, FILIP1L, FKBP9, FMO1, FMOD, FNDC3B, FOXA2, FOXC2, FOXG1, FOXQ1, FRMPD1, FXYD3, FZD9, GASK1B, GKN1, GKN2, GPC3, GPRC5C, GPX3, GRB7,
GRHL3, H19, HCK, HELZ2, HEPH, HEY2, HLF, HOXB3, HOXB9, HOXD10, HOXD9, HPGD, HSD11B2, HSPA12B, HSPB1, HTR3A, ID3, IFI35, IGFBP3, IGFBP5, IHH, INHBB, IRF4, IRGM, ISLR,
ISX, ITGB5, KCNE1, KCNE3, KCNK16, KDELR3, KRT1, KRT19, KRT7, KRT73, KRT8, KRTAP17-1, L1TD1, LAMA1, LAMB3, LAMC1, LARGE2, LDB2, LGALS2, LGALS3BP, LGALS9, LIPT2, LMO1, LPAR3, LRRC4,
LY96, MACC1, MAF, MAGEB16, MAN2A1, MARVELD2, MATN2, MCOLN3, MEOX1, MIA, MS4A10, MYC, MYH14, MYO5B, MYRF, N4BP3, NEPNP, NET1, NEUROD6, NFIB, NID2, NIPA2, NKX6-1, NOTUM, NPL,
NPTX2, NQO1, NRK, NUPR1, OAF, OLFML1, OLFML3, P2RY14, P4HA2, PAK3, PAMR1, PAPPA2, PARD6B, PARP10, PARP12, PARP9, PCP4, PCSK9, PDGFRL, PERP, PGA5, PGC, PIP5K1B, PKDCC, PLA2G12B,
PLA2G7, PLAAT3, PLEKHB1, PM20D1, POLR1B, PPFIBP2, PPP1R3B, PRELP, PROSER2, PRSS35, PRSS56, PRSS8, PTGER3, PTGR3, PTK7, PTX3, RAB37, RASSF10, RBM20, RBP4, RFLNA, RHCG, RIPK4, RNF135, ROR2,
RRBP1, RRP15, SCN11A, SCN4B, SCO1, SERPINH1, SHB, SLC12A4, SLC16A6, SLC28A2, SLC38A4, SLC39A4, SLC43A3, SLC6A13, SLIT3, SMIM3, SMOC2, SNAI1, SP5, SPINT1, SPINT2, SPO11, SPRY1, SRGN, SSTR2,
ST14, STARD8, STRA6, SUCLG2, SUSD2, SV2B, TCFL5, TEK, TENM4, TENT5C, TEX15, TFPI, THBD, TINAGL1, TLE6, TMCC3, TMEM132C, TMEM38B, TMEM51, TOR4A, TRIM25, TRIOBP, TSEN15, TSPAN12, TSPAN4,
TTC39A, TUFT1, UNC5C, VNN1, WDHD1, WIF1, WNT1, WNT5A, ZFP42, ZSCAN10

Experiment: DMRTA2 OE MOUSE GSE25179 CREEDSID GENE 2203 UP
